LJP006 BT20 3H-CGP-60474-1.11
Homo sapiens, Enrichr library LINCS L1000 Chem Pert

Set type: genes differentially expressed after treatment with a drug or compound
Resource: https://clue.io/

Up-regulated or higher (21):
- APOD (apolipoprotein D)
- C4BPA (complement component 4 binding protein alpha)
- COL4A2 (collagen type IV alpha 2 chain)
- CP (ceruloplasmin)
- CSTA (cystatin A)
- DLK1 (delta like non-canonical Notch ligand 1)
- DNAJC12 (DnaJ heat shock protein family (Hsp40) member C12)
- GLUL (glutamate-ammonia ligase)
- GSN (gelsolin)
- INPP5F (inositol polyphosphate-5-phosphatase F)
- LIMA1 (LIM domain and actin binding 1)
- ME1 (malic enzyme 1)
- NDRG2 (NDRG family member 2)
- NEFL (neurofilament light chain)
- PAM (peptidylglycine alpha-amidating monooxygenase)
- SCD (stearoyl-CoA desaturase)
- SELENOP (selenoprotein P)
- SERPINA3 (serpin family A member 3)
- TGFBR2 (transforming growth factor beta receptor 2)
- TIMP3 (TIMP metallopeptidase inhibitor 3)
- TSPAN13 (tetraspanin 13)

Down-regulated or lower (20):
TFAP2A IER3 SLC30A1 IER5 SATB2 COL11A1 CCNE2 DNAJB1 ATF3 CDKN1B RPL37A ACP5 RGS1 IER2 GREM1 MMP12 NFKBIA ZFP36 GATA3 BTG2
